Organism: Homo sapiens
Source: Enrichr library LINCS L1000 CRISPR KO Consensus Sigs
Set type: genes differentially expressed after knockdown, knockout, mutation or overexpression of the named gene
Resource: https://maayanlab.cloud/sigcom-lincs/#/Download

Up-regulated or higher (244):
ABCA8, ACKR1, ACKR3, ACSS3, ACTG2, ADA, ADAMTS1, ADAMTS5, AEBP1, AGT, AHNAK2, AKAP8L, ALDH1A3, AMDHD2, ANGPTL2, ASNS, ASPN, ASS1, ATF3, ATF4, ATP8A1, BAHCC1, BCAS3, BEX4, BIN1,
BIRC2, BLNK, BST2, C1R, C1S, CASP7, CAVIN3, CCL20, CCN1, CCN2, CCN5, CCNB1IP1, CD320, CD3D, CD79A, CDKN2C, CEBPG, CFB, CHAC1, CHN2, CLCA1, CLEC3B, CLIP2, CLTB, COCH,
COL14A1, COL6A1, COL6A2, COL9A3, CRABP1, CRY1, CRYAB, CXCL1, CXCL14, CXCL5, CXCL6, CXCL8, CYFIP2, DAPK3, DDIT3, DDX39A, DEFA6, DEFB1, DEPP1, DHRS7, DMTF1, DNAJC12, DNAJC6, DNTT, DUOX2,
E2F2, EEF1A2, EFNA1, EGR1, ELN, ERAP2, ERP29, ESD, F2RL1, FABP1, FABP5, FAM110B, FAR2, FCGBP, FGF9, FKBP11, FOSL1, GAL, GMDS, GPX3, GRWD1, GULP1, HDAC9, HOXB6, HPRT1,
IER3, IFI27, IFITM1, IFITM2, IFITM3, IGFBP5, IGLL1, IKBKE, IL13RA2, IL24, IMPA1, IRF7, ISG20, JCHAIN, JUNB, KLF4, KLF6, KLHL24, KLRK1, KRT19, L1CAM, LAT2, LCK, LCN2, LGALS4,
LIMA1, LSP1, LUM, MAFF, MAL, MBP, MCOLN1, MFAP4, MFGE8, MMP10, MMP3, MUC13, MUC2, MX1, MXRA5, MXRA8, MZB1, NCAM1, NCKAP1L, NDRG4, NES, NPTX2, NRCAM, NRN1, NUAK1,
NUPR1, NVL, ODC1, OSBPL1A, PARP8, PBX3, PDE4DIP, PDGFRL, PDLIM4, PDZK1IP1, PEG10, PHLDA2, PI3, PIM1, PKIG, PKN1, PLA2G2A, PLAU, PLVAP, POLR2I, PPIC, PRDX2, PRKACB, PROM1, PRPS1,
PRR5, PRUNE2, PSMB9, PTK2, PTPRCAP, PWP1, QDPR, RARRES2, RASSF1, RBP4, REG1A, REG1B, REG3A, RELN, RETREG1, RFC5, RGS5, RIMS3, RNF167, RPS4Y1, RRAGD, RTN2, SAMD4A, SCG2, SCG5,
SDCBP, SELE, SELENOP, SEMA3B, SERPINB6, SERPINF1, SERPING1, SINHCAF, SNCA, SOWAHC, SOX10, SPINK2, SPINK4, SPON2, SRSF5, SST, STAT5A, STC1, STK39, STMN2, STUB1, TBCB, TBX3, TCEAL9, TF,
TFF1, THBS2, TIMM44, TIMP4, TMEM131L, TNFAIP3, TNXB, TPD52, TRIB3, TUBA1A, TUBB2A, TUBB2B, UBE2L6, UCHL1, USP18, VNN1, YBX3, ZIC1, ZNF91

Down-regulated or lower (245):
ABCC1, ABCD3, ACOX1, ADORA2B, AKR1C1, AKR1C3, ALCAM, ALDH5A1, ALOX5, ALPL, AMIGO2, ANO1, AQP3, ARID4A, ARNT2, ASPM, ASXL2, ATRN, AUTS2, B4GALT5, BDNF, BICC1, BTBD3, CANX, CBX1,
CCNE2, CD200, CD86, CDC42EP3, CDC50A, CDS1, CDS2, CEACAM6, CELSR1, CEP55, CHN1, CHST1, CHST15, CLC, CLCA2, CLEC5A, CLEC7A, CLIC5, CNIH1, COL11A1, COL4A2, COMT, CPOX, CPS1, CRYBG1,
CSF2RB, CSTA, CX3CR1, CYB5A, CYBB, CYP1B1, CYP4B1, DACH1, DCPH1, DDRGK1, DDX17, DEFA4, DESI2, DHCR24, DMD, DNAJA3, DRAM1, DTL, DTX4, DYNLT1, ECHDC3, EGFL6, EGLN1, EIF4G1, ELANE,
ELK4, EMX2, ENC1, FAM120A, FASTKD5, FBP1, FCGR2A, FDX1, FGFR2, FGFR3, FKBP4, FLRT3, FOLR1, FPR1, GALNT10, GBE1, GIMAP6, GINS1, GJA1, GK, GOLGA2, GRAMD1C, GSTA1, GSTT2, HDAC4,
HELLS, HGSNAT, HLA-DOB, HMGCS2, HNMT, HOPX, HPGD, IARS2, ICMT, ID1, ID4, IGFBP4, IGSF3, ITGAM, ITPR1, KCNN4, KIF14, KIF20A, KIF5B, KRT15, KRT23, KRT7, LEPROT, LMO3, LONP2,
LRP8, MAGEA3, MAN2A1, MANSC1, MAP3K8, MECOM, MEIS2, MFAP3L, MNDA, MPO, MPZL2, MRTFB, MS4A3, MSLN, MYH11, NACC2, NDNF, NEK2, NFATC3, NLRP2, NOTCH2, NPR3, NRGN, NRP1, NSFL1C,
NT5E, NTRK2, OPN3, OSBPL11, OXTR, PANK2, PAPSS2, PBX1, PCLAF, PCNA, PDGFC, PELI1, PGRMC2, PHACTR2, PIGB, PIGG, PLXNA1, PLXNB1, PRDX3, PRKCA, PRKCQ, PRPS2, PSMF1, PTCH1, RAP2A,
RAPGEFL1, RASSF2, RGCC, RIN2, RNASE1, RNF38, RPS6KA5, RRM2, S100A12, S100A8, S100A9, SAMSN1, SAP30, SCGB2A1, SEC14L1, SEPHS1, SERINC5, SERPINA1, SFTPD, SIRPA, SIRT3, SLBP, SLC15A2, SLC16A1, SLC17A3,
SLC22A4, SLC25A46, SLC26A2, SLC30A1, SLC35D1, SLC35E2B, SLC39A8, SLPI, SMC1A, SNRPB, SNX5, SOX11, SPAG16, SRC, SRGN, TACSTD2, TBC1D9, TBC1D9B, TFAP2C, TFDP1, TIMM9, TIMP1, TLR1, TMED5, TMEM165,
TMEM230, TNS3, TSPYL5, TVP23B, TYMS, UBE3C, UPK1B, USP6NL, USP7, VPS28, WDR45B, WIF1, WT1, YTHDF1, ZBTB20, ZBTB38, ZNF124, ZNF395, ZNF512B, ZWINT

Gene set: PDE1C
